Organism: Homo sapiens
Source: Harmonizome dataset Tahoe Therapeutics Tahoe 100M Perturbation Atlas
Set type: drug perturbation
Association: gene-drug perturbation associations by differential expression of gene following drug perturbation
Measurement: gene expression by RNA-seq

Increased expression (100):
- ERO1A (endoplasmic reticulum oxidoreductase 1 alpha)
- HSP90B1 (heat shock protein 90 beta family member 1)
- HSPA5 (heat shock protein family A (Hsp70) member 5)
- GRAMD1B (GRAM domain containing 1B)
- MCL1 (MCL1 apoptosis regulator, BCL2 family member)
- STC1 (stanniocalcin 1)
- ARIH1 (ariadne RBR E3 ubiquitin protein ligase 1)
- CEMIP (cell migration inducing hyaluronidase 1)
- CES1 (carboxylesterase 1)
- ELL2 (elongation factor for RNA polymerase II 2)
- SOD2 (superoxide dismutase 2)
- CANX (calnexin)
- ARRDC3 (arrestin domain containing 3)
- HSPA8 (heat shock protein family A (Hsp70) member 8)
- FAM13A (family with sequence similarity 13 member A)
- PYGL (glycogen phosphorylase L)
- PITPNC1 (phosphatidylinositol transfer protein cytoplasmic 1)
- HNRNPA2B1 (heterogeneous nuclear ribonucleoprotein A2/B1)
- ENO1 (enolase 1)
- LMO7 (LIM domain 7)
- GOLGB1 (golgin B1)
- PABPC1 (poly(A) binding protein cytoplasmic 1)
- FOS (Fos proto-oncogene, AP-1 transcription factor subunit)
- SPAG9 (sperm associated antigen 9)
- TNFAIP8 (TNF alpha induced protein 8)
- JMJD1C (jumonji domain containing 1C)
- HYOU1 (hypoxia up-regulated 1)
- ATP1B1 (ATPase Na+/K+ transporting subunit beta 1)
- JUN (Jun proto-oncogene, AP-1 transcription factor subunit)
- MYO1E (myosin IE)
- MLF1 (myeloid leukemia factor 1)
- SIK3 (SIK family kinase 3)
- BACE2 (beta-secretase 2)
- RAB7A (RAB7A, member RAS oncogene family)
- AKAP12 (A-kinase anchoring protein 12)
- CYSTM1 (cysteine rich transmembrane module containing 1)
- NAMPT (nicotinamide phosphoribosyltransferase)
- HDLBP (high density lipoprotein binding protein)
- GNPDA1 (glucosamine-6-phosphate deaminase 1)
- RAB1A (RAB1A, member RAS oncogene family)
- PPP1R15A (protein phosphatase 1 regulatory subunit 15A)
- APLP2 (amyloid beta precursor like protein 2)
- HOOK2 (hook microtubule tethering protein 2)
- SEC31A (SEC31 homolog A, COPII component)
- ITGA2 (integrin subunit alpha 2)
- CSNK1A1 (casein kinase 1 alpha 1)
- NDRG1 (N-myc downstream regulated 1)
- EEF1A1 (eukaryotic translation elongation factor 1 alpha 1)
- EIF4A2 (eukaryotic translation initiation factor 4A2)
- CALR (calreticulin)
- BZW1 (basic leucine zipper and W2 domains 1)
- SMURF1 (SMAD specific E3 ubiquitin protein ligase 1)
- DDX6 (DEAD-box helicase 6)
- KCNMA1 (potassium calcium-activated channel subfamily M alpha 1)
- DNAJC3 (DnaJ heat shock protein family (Hsp40) member C3)
- LANCL2 (LanC like glutathione S-transferase 2)
- EZR (ezrin)
- CUL4A (cullin 4A)
- YWHAZ (tyrosine 3-monooxygenase/tryptophan 5-monooxygenase activation protein zeta)
- ATP13A3 (ATPase 13A3)
- PAPOLA (poly(A) polymerase alpha)
- DDX3X (DEAD-box helicase 3 X-linked)
- HSP90AB1 (heat shock protein 90 alpha family class B member 1)
- P4HA1 (prolyl 4-hydroxylase subunit alpha 1)
- SAMD4A (sterile alpha motif domain containing 4A)
- ATP11A (ATPase phospholipid transporting 11A)
- NFKB1 (nuclear factor kappa B subunit 1)
- EXT1 (exostosin glycosyltransferase 1)
- EMP1 (epithelial membrane protein 1)
- ENSA (endosulfine alpha)
- EEF2 (eukaryotic translation elongation factor 2)
- CXCL8 (C-X-C motif chemokine ligand 8)
- HBP1 (HMG-box transcription factor 1)
- HIVEP2 (HIVEP zinc finger 2)
- PHLDA1 (pleckstrin homology like domain family A member 1)
- MYO5B (myosin VB)
- LAMB3 (laminin subunit beta 3)
- USP9X (ubiquitin specific peptidase 9 X-linked)
- PDIA3 (protein disulfide isomerase family A member 3)
- BNIP3L (BCL2 interacting protein 3 like)
- CRY1 (cryptochrome circadian regulator 1)
- MAP3K13 (mitogen-activated protein kinase kinase kinase 13)
- PGK1 (phosphoglycerate kinase 1)
- ANXA1 (annexin A1)
- GFPT1 (glutamine--fructose-6-phosphate transaminase 1)
- LAMA4 (laminin subunit alpha 4)
- BRD2 (bromodomain containing 2)
- ATF6 (activating transcription factor 6)
- MSN (moesin)
- ERRFI1 (ERBB receptor feedback inhibitor 1)
- PTMA (prothymosin alpha)
- MPZL3 (myelin protein zero like 3)
- CEACAM6 (CEA cell adhesion molecule 6)
- TPM3 (tropomyosin 3)
- SMAD3 (SMAD family member 3)
- FHIP1A (FHF complex subunit HOOK interacting protein 1A)
- SLC9D1 (solute carrier family 9 member D1)
- P4HB (prolyl 4-hydroxylase subunit beta)
- ABTB2 (ankyrin repeat and BTB domain containing 2)
- TMEM45B (transmembrane protein 45B)

Decreased expression (100):
- EGFR (epidermal growth factor receptor)
- PTPRM (protein tyrosine phosphatase receptor type M)
- CAV1 (caveolin 1)
- ASPH (aspartate beta-hydroxylase)
- TMSB10 (thymosin beta 10)
- EFNA5 (ephrin A5)
- PDE4D (phosphodiesterase 4D)
- SCEL (sciellin)
- LGALS12 (galectin 12)
- GAPDH (glyceraldehyde-3-phosphate dehydrogenase)
- KRT7 (keratin 7)
- HERC4 (HECT and RLD domain containing E3 ubiquitin protein ligase 4)
- PDLIM5 (PDZ and LIM domain 5)
- ANKRD12 (ankyrin repeat domain 12)
- DOCK5 (dedicator of cytokinesis 5)
- RNF213 (ring finger protein 213)
- ACTG1 (actin gamma 1)
- LRP1B (LDL receptor related protein 1B)
- S100A10 (S100 calcium binding protein A10)
- DDX17 (DEAD-box helicase 17)
- TNS3 (tensin 3)
- PKM (pyruvate kinase M1/2)
- RPL35A (ribosomal protein L35a)
- PRKCA (protein kinase C alpha)
- SLC7A11 (solute carrier family 7 member 11)
- MYOF (myoferlin)
- RPS3 (ribosomal protein S3)
- CCND1 (cyclin D1)
- NHS (NHS actin remodeling regulator)
- TBC1D8 (TBC1 domain family member 8)
- KTN1 (kinectin 1)
- TMTC2 (transmembrane O-mannosyltransferase targeting cadherins 2)
- HMGA1 (high mobility group AT-hook 1)
- MGST1 (microsomal glutathione S-transferase 1)
- PCED1B (PC-esterase domain containing 1B)
- AP1S3 (adaptor related protein complex 1 subunit sigma 3)
- NR3C1 (nuclear receptor subfamily 3 group C member 1)
- RAB27B (RAB27B, member RAS oncogene family)
- RIMS2 (regulating synaptic membrane exocytosis 2)
- KRT18 (keratin 18)
- RPS24 (ribosomal protein S24)
- RBM25 (RNA binding motif protein 25)
- POTEF (POTE ankyrin domain family member F)
- EHBP1 (EH domain binding protein 1)
- TBC1D22A (TBC1 domain family member 22A)
- UGGT2 (UDP-glucose glycoprotein glucosyltransferase 2)
- THSD4 (thrombospondin type 1 domain containing 4)
- MAP7 (microtubule associated protein 7)
- LIMCH1 (LIM and calponin homology domains 1)
- ZMYM2 (zinc finger MYM-type containing 2)
- KRT8 (keratin 8)
- TXNRD1 (thioredoxin reductase 1)
- DDX60 (DExD/H-box helicase 60)
- RPS23 (ribosomal protein S23)
- CCNL1 (cyclin L1)
- PATJ (PATJ crumbs cell polarity complex component)
- PTPRD (protein tyrosine phosphatase receptor type D)
- PFN1 (profilin 1)
- ANXA2 (annexin A2)
- LAMA5 (laminin subunit alpha 5)
- TMOD3 (tropomodulin 3)
- CATSPERB (catsper channel auxiliary subunit beta)
- MT1X (metallothionein 1X)
- NAALADL2 (N-acetylated alpha-linked acidic dipeptidase like 2)
- FTL (ferritin light chain)
- ABCC3 (ATP binding cassette subfamily C member 3)
- SEMA3A (semaphorin 3A)
- KRT19 (keratin 19)
- MBNL2 (muscleblind like splicing regulator 2)
- NTN4 (netrin 4)
- FNDC3B (fibronectin type III domain containing 3B)
- NPAS2 (neuronal PAS domain protein 2)
- PMP22 (peripheral myelin protein 22)
- RNF145 (ring finger protein 145)
- IGFBP5 (insulin like growth factor binding protein 5)
- ARHGEF38 (Rho guanine nucleotide exchange factor 38)
- AKR1C1 (aldo-keto reductase family 1 member C1)
- TCERG1 (transcription elongation regulator 1)
- MCTP1 (multiple C2 and transmembrane domain containing 1)
- DIP2B (DIP2 acetate--CoA ligase B (putative))
- ADAM32 (ADAM metallopeptidase domain 32)
- SP100 (SP100 nuclear body protein)
- SEC61G (SEC61 translocon subunit gamma)
- ATRX (ATRX chromatin remodeler)
- RIN2 (Ras and Rab interactor 2)
- FLNB (filamin B)
- RPL9 (ribosomal protein L9)
- ABCC2 (ATP binding cassette subfamily C member 2)
- CAB39 (calcium binding protein 39)
- CAMK2D (calcium/calmodulin dependent protein kinase II delta)
- PRG2 (proteoglycan 2, pro eosinophil major basic protein)
- IFI6 (interferon alpha inducible protein 6)
- MTHFD2L (methylenetetrahydrofolate dehydrogenase (NADP+ dependent) 2 like)
- SLMAP (sarcolemma associated protein)
- OSMR (oncostatin M receptor)
- RPL34 (ribosomal protein L34)
- BRIP1 (BRCA1 interacting DNA helicase 1)
- MT2A (metallothionein 2A)
- GPRC5A (G protein-coupled receptor class C group 5 member A)
- FAF1 (Fas associated factor 1)

Gene set: ML264_NCI-H1573
ML264 perturbation in NCI-H1573 cell line (Tahoe Therapeutics)
